Set: BRD-K03727241
Species: Homo sapiens
Database: Harmonizome dataset LINCS L1000 CMAP Chemical Perturbation Consensus Signatures
Set type: small molecule perturbation
Association: gene-small molecule associations by differential expression of gene following small molecule perturbation
Measurement: gene expression by L1000 assay

Increased expression (1):
STIM1

Decreased expression (7):
POLR2I, COX6B1, TERT, NKAPD1, ZFP30, TRIM21, SDHAF1
